Perturbed factor: Cebpb (DataSet_11_021)
Organism: Mus musculus
Source: KnockTF
Method: differential expression after knockdown or knockout of a transcription factor or cofactor; direction is not given

Most changed genes, in the source's order (200):
F13a1, Gdpd3, Krt16, Ifi44l, Acp5, Klf10, Cd38, Id3, Cxcr4, Cbr2, Xaf1, Adm, Pgf, Apoe, Timp1, Pltp, Ube2c, Tmem87a, Fpr1, Thbs1, Ednrb, Clec4a3, Gadd45g, Ifnb1, Pstpip2,
Dusp2, Rhov, Mefv, Lcn2, Lag3, Slamf9, Ccne2, Ccnb2, Plac8, Lmo4, Itgb5, Ccna2, Apoc2, Gstt1, Cebpb, Nap1l2, Cd72, Emilin2, Treml4, Smpdl3b, Gja4, Ddit4, Dhfr, Zfp429, Itgb8,
E330020D12Rik, Ptger2, Clec4e, Fam236e, Cebpa, Rhou, Marco, Cdkn1c, Ifi30, Ccl8, Ocel1, Pole, Bambi-ps1, Spic, Cd5l, Prm1, Ampd3, Tgfbi, Bst1, Shisa3, Atp6v0d2, Gypc, Slamf1, Ube2e2, C130050O18Rik,
Depdc7, Slpi, Tmem40, Cenpa, Mafb, Ly75, Trim13, Slc37a2, Slc12a2, Haao, Mmp14, Avpi1, Lrrc8c, Pparg, Timd4, Asph, Cth, Clec4n, Ankrd66, Tshz1, H3f3a, Pxmp2, Hoxa1, Rtn2, Rnase6,
Loxl3, Pstpip1, Il6, Akr1b8, Angptl3, Fcrl2, Fam3b, Slc40a1, Pros1, Nupr1, Prkar2b, Enpp4, Procr, Fzd1, Stmn1, Lpl, St7, Ivd, Birc5, Bambi, Irak3, Sod2, Slc7a2, Clvs1, Npy,
F10, Fabp7, Phlpp1, Tmem37, Prss46, Cxcl3, Papss2, Slc39a4, Ahrr, BC035044, Slfn4, Atosa, Dhrs3, Cryba4, Lpcat2, Mmp13, Ccnf, Pabir2, Tchh, Wdhd1, Cpne8, Ptgr3, Serpinb1b, Magee1, Eif2s3y,
Fcgrt, Serpinb1a, Stat4, Gda, Cyp3a13, Itgb7, AA414768, Tmem178, Ccl24, Mtfr2, Exoc3l4, Lrrk2, Ptges, Dnmt3l, Sdcbp2, Fmnl2, Aoah, Lrcol1, Gas6, Slc2a6, Ralgds, Mcoln2, Zfp672, Aaas, Kitl,
Tmem176b, Trip6, Il12rb2, Stab1, Pdxk, Emb, Ikbke, Socs1, Ift70b, Fpr2, M1ap, Gdf3, Ddx3y, Serpinb9, Reck, Ccne1, Rnase4, Sulf2, Zkscan17, Nxpe4, Cyth4, As3mt, Gsr, Cysltr2, Gngt2
